Gene list: CPC006 NCIH508 6H-mln2238-10.0
Species: Homo sapiens
Database: Enrichr library LINCS L1000 Chem Pert
Set type: genes differentially expressed after treatment with a drug or compound
Resource: https://clue.io/

Up-regulated or higher (157):
AAK1, AASS, ACAA2, ACSBG1, ADCYAP1, ADH5, AKR1B1, ALDH3A1, AMT, AMZ2, ANKRA2, ANKRD12, AP1M2, APOE, ARHGAP25, ARHGAP28, ASB4, ASGR2, ASRGL1, ASXL2, ATG9A, ATP6V1E1, B3GALT1, B9D2, BAHCC1,
BAP1, BATF, BCAT2, BNC2, BNIP3, BRCA2, C11ORF48, C11orf71, C1QA, C1QB, C5, CACNG4, CACNG5, CAPZA2, CARMIL1, CASKIN2, CCDC106, CCHCR1, CCL25, CCNB1, CCND1, CCR9, CD81, CD86, CDC40,
CDHR1, CENPS, CEP68, CEP72, CFH, CHMP1B, CHRNA9, CLDN7, CLEC16A, CLN3, CLN8, CLU, CNMD, COPZ2, CREB1, CREB3L1, CSN1S1, CTF1, DBH, DCAF10, DCAF11, DDIT4, DDX28, DENND2D, DGCR11,
DICER1, DKC1, DMAC2, DNAI2, DNASE1L1, DTL, DVL1, EDEM3, EIF1AX, ENSA, EP300, EPS8L1, ERBIN, ERGIC3, ERLIN1, ETHE1, FAM149B1, FERRY3, FZD1, GAS2, GLP2R, GMCL1, GRID2, HDC, HEBP1,
HEMK1, HLF, HLTF, HNF4G, HNRNPAB, HOMER2, HSD17B11, HSP90B1, HSPH1, IGHM, IGSF9B, IL21R, IMPG1, INHBE, INTS3, INVS, ITGA2B, JPT2, KXD1, LAP3, MAIP1, MELK, MIA2, MRPL24, MVB12B,
NPAS1, NREP, OARD1, PGM1, PHGDH, PKP3, PPARG, PTK2B, PXDC1, RBM15B, RBMX, REEP5, RENBP, RITA1, RNF34, SH3BP5, SHTN1, SNCA, SPACA9, STXBP2, SYNGR3, TBC1D1, TERF2IP, TMEM59L, TRIM13,
UBE2C, UBE3B, UBQLN2, VWA7, XYLB, YJU2, ZNF586

Down-regulated or lower (74):
- FAM184A (family with sequence similarity 184 member A)
- ATP6V0C (ATPase H+ transporting V0 subunit c)
- CEP57 (centrosomal protein 57)
- EYA2 (EYA transcriptional coactivator and phosphatase 2)
- CA4 (carbonic anhydrase 4)
- CTAG2 (cancer/testis antigen 2)
- CMA1 (chymase 1)
- NUS1P3 (NUS1 pseudogene 3)
- CIB2 (calcium and integrin binding family member 2)
- GAB2 (GRB2 associated binding protein 2)
- FMO2 (flavin containing dimethylaniline monoxygenase 2)
- BCAR3 (BCAR3 adaptor protein, NSP family member)
- EFNA4 (ephrin A4)
- ATXN1 (ataxin 1)
- COPB2 (coat protein complex I subunit beta 2)
- SMNDC1 (survival motor neuron domain containing 1)
- COPS7B (COP9 signalosome subunit 7B)
- CDH2 (cadherin 2)
- EI24 (EI24 autophagy associated transmembrane protein)
- ALOX5 (arachidonate 5-lipoxygenase)
- EPOR (erythropoietin receptor)
- COPS8 (COP9 signalosome subunit 8)
- EFCAB14 (EF-hand calcium binding domain 14)
- ANAPC5 (anaphase promoting complex subunit 5)
- EBP (EBP cholestenol delta-isomerase)
- AMOT (angiomotin)
- HDAC6 (histone deacetylase 6)
- ACTB (actin beta)
- ALDH6A1 (aldehyde dehydrogenase 6 family member A1)
- CUL4B (cullin 4B)
- CFAP68 (cilia and flagella associated protein 68)
- MTCL1 (microtubule crosslinking factor 1)
- PRKACA (protein kinase cAMP-activated catalytic subunit alpha)
- CTNNA1 (catenin alpha 1)
- DDX3X (DEAD-box helicase 3 X-linked)
- BAIAP3 (BAI1 associated protein 3)
- GPR135 (G protein-coupled receptor 135)
- TEAD3 (TEA domain transcription factor 3)
- AKTIP (AKT interacting protein)
- FBN2 (fibrillin 2)
- WSB1 (WD repeat and SOCS box containing 1)
- AKAP13 (A-kinase anchoring protein 13)
- RECK (reversion inducing cysteine rich protein with kazal motifs)
- CDK10 (cyclin dependent kinase 10)
- PPP2R5D (protein phosphatase 2 regulatory subunit B'delta)
- FAM162A (family with sequence similarity 162 member A)
- C2CD2 (C2 calcium dependent domain containing 2)
- OXA1L (OXA1L mitochondrial inner membrane insertase)
- MAPK13 (mitogen-activated protein kinase 13)
- LSR (lipolysis stimulated lipoprotein receptor)
- CD164 (CD164 molecule)
- DOCK2 (dedicator of cytokinesis 2)
- ILRUN (inflammation and lipid regulator with UBA-like and NBR1-like domains)
- ELF4 (E74 like ETS transcription factor 4)
- ACOT7 (acyl-CoA thioesterase 7)
- MAPKAPK2 (MAPK activated protein kinase 2)
- FCER1G (Fc epsilon receptor Ig)
- GFPT1 (glutamine--fructose-6-phosphate transaminase 1)
- GATA3 (GATA binding protein 3)
- PWP1 (PWP1 homolog, endonuclein)
- SKIC2 (SKI2 subunit of superkiller complex)
- EIF1 (eukaryotic translation initiation factor 1)
- IQGAP1 (IQ motif containing GTPase activating protein 1)
- ARF1 (ARF GTPase 1)
- NRIP1 (nuclear receptor interacting protein 1)
- AKR1C1 (aldo-keto reductase family 1 member C1)
- CRYZ (crystallin zeta)
- CALY (calcyon neuron specific vesicular protein)
- CRK (CRK proto-oncogene, adaptor protein)
- ASS1 (argininosuccinate synthase 1)
- DNAJB1 (DnaJ heat shock protein family (Hsp40) member B1)
- DDB2 (damage specific DNA binding protein 2)
- ADCY9 (adenylate cyclase 9)
- IL1R1 (interleukin 1 receptor type 1)
